Gene set: CRCGN012_HEPG2_24H:O09
Species: Homo sapiens
Database: Harmonizome dataset Carcinogenome Chemical Perturbation Carcinogenicity Signatures
Description: hydrochlorothiazide 9.9 um perturbation at 24 h in HEPG2 (Carcinogenome)
Set type: small molecule perturbation
Association: gene-small molecule perturbation associations by differential expression of gene following small molecule perturbation
Measurement: gene expression by L1000 assay

Increased expression (30):
- KLHL21 (kelch like family member 21)
- MNAT1 (MNAT1 component of CDK activating kinase)
- CHMP6 (charged multivesicular body protein 6)
- JADE2 (jade family PHD finger 2)
- PLS1 (plastin 1)
- CHN1 (chimerin 1)
- CXCR4 (C-X-C motif chemokine receptor 4)
- STK10 (serine/threonine kinase 10)
- CYCS (cytochrome c, somatic)
- ZNF589 (zinc finger protein 589)
- PEX11A (peroxisomal biogenesis factor 11 alpha)
- MAMLD1 (mastermind like domain containing 1)
- GPATCH8 (G-patch domain containing 8)
- RAB21 (RAB21, member RAS oncogene family)
- HEBP1 (heme binding protein 1)
- MEST (mesoderm specific transcript)
- IDE (insulin degrading enzyme)
- PPWD1 (peptidylprolyl isomerase domain and WD repeat containing 1)
- DNMT3A (DNA methyltransferase 3 alpha)
- IKBKE (inhibitor of nuclear factor kappa B kinase subunit epsilon)
- PIGB (phosphatidylinositol glycan anchor biosynthesis class B)
- CCNF (cyclin F)
- RRS1 (regulator of ribosome synthesis 1)
- DDX42 (DEAD-box helicase 42)
- HTRA1 (HtrA serine peptidase 1)
- TBP (TATA-box binding protein)
- TSPAN12 (tetraspanin 12)
- HLA-DRA (major histocompatibility complex, class II, DR alpha)
- PLP2 (proteolipid protein 2)
- BAX (BCL2 associated X, apoptosis regulator)

Decreased expression (14):
NT5DC2, CNDP2, SLC5A6, ADI1, LDHD, CCNB2, MAP7, NR2F6, BLCAP, LRPAP1, REEP5, TM9SF3, USP6NL, PREB
